Organism: Rattus norvegicus
Source: Enrichr library DrugMatrix
Set type: genes differentially expressed in rat or human cells and tissues after a compound
Resource: https://ntp.niehs.nih.gov/drugmatrix/

Up-regulated or higher (339):
Pdia3, Ndufs2, Dcxr, Mlip, Wdr45, Abcf2, Arf4, Echs1, C1h19orf81, Hnrnpk, Puf60, Ciao2b, Tln2, Tnni3, Sdf4, Mylk3, Lmod2, Kansl3, Mrpl53, Rpl12, Canx, Tmem50b, Camk2n1, Ccni, Dnaja2,
Gabarap, Pkig, Retreg1, Cpd, Lamtor2, Sulf2, Cipc, Acox1, Mccc1, Psmc1, Acadm, Srsf5, Myh11, Ugp2, Tmod1, Rd3l, Pccb, Uso1, Bhlhe41, S100a4, Pacsin3, Bud31, Nptxr, Pts, Hnrnpf,
Atp6v1c1, Fam76a, Ncln, Ypel3, Gpbp1, Rad23b, Ap1s2, Akr1a1, Tsc22d1, Rbis, Crat, Sfrp2, Churc1, Spop, Tmt1a, Cyb5b, Cavin2, Atp5pb, Rnase4, Csrp3, Aph1a, Ppm1b, Rps11, Atp5f1c, Pln,
Mgat1, Ldhal1, Slc12a7, Sec11c, Raly, Txndc15, Bsg, Pacc1, Ivns1abp, Acadl, Gbe1, Gpx3, Btbd1, Bag1, Pde4dip, Psenen, Nr1d2, Hspa4, Arl8b, Hexa, Ckm, Psma5, Clic5, Ldhb, Fth1,
Aifm1, Ehd4, Acads, Ibsp, Trim35, Nfe2l2, Slc30a9, Ndufb5, Macrod1, Zdhhc4, Ccn3, Aoc3, Folr1, Plaat3, Kmt5c, Trappc2, Ctsh, Pbld1, Tmem126a, Mpc1, Copb2, Cpt1b, Asah1, Psma1, Abcc3,
Acat1, Sorbs1, LOC100910973, Dync1i2, Zfand6, Klhl41, Pxmp2, Cisd1, Cnn1, Rpl6, Vdac3, Vdac2, Aqp7, Stx7, Pik3ip1, Gadd45a, Abi3bp, Hspe1, Plcd3, Ptgis, Nomo1, Nol3, Snx33, Slc16a1, Ackr3,
Ninj1, Tcp11l2, Selenop, Rrp7a, Jade1, Zfp330, Eif2s1, Psma4, Sorbs2, Timp2, Cdv3l1, Me3, H1f0, Plpp7, Dnpep, Ctsf, Clu, Timm10, Tst, Eln, Sts, Suclg1, Ldb3, Mrpl30, Ptgr1,
Ndfip1, Tpt1, Cxcl12, Sod2, Ppm1a, Sln, Ndufs7, Babam2, Scn1b, Lamtor1, Ivd, Hspb6, Abcf1, Acaa2, Cxxc5, St3gal6, Rpl10, Furin, RT1-Da, Rab6a, Kank1, Il11ra1, Ca3, Schip1, Cd74,
Acss2, Map2k1, Pdk2, Btf3, Pklr, Cox6a2, Alpk3, Atp2b1, Wsb2, Nap1l4, Kcna2, Csrp1, Mfn2, Sparcl1, Manf, Gpnmb, Spcs3, Nexn, Ccng1, Calm3, Gask1b, Ankmy2, Tpm2, Bag3, Sod1,
Snrpb, Got2, Tyrobp, Mrpl41, Nnat, Hspa5, Cox17, Hadh, Gpc1, Clpx, Pebp1, Rps17, Itgb1, Hibadh, Ece1, Stard10, Arl6ip5, Swi5, Kars1, Gmpr, Fam162a, Acyp1, Tnfsf12, Psmb3, Nipsnap1,
Arl1, Rnasek, Tfam, Mdh2, Ltbp4, Nrbp2, Sparc, Me1, Rnf114, Tagln, Dcn, LOC690109, Penk, Rbbp7, Ldhd, Apoe, Slc4a1ap, Rps20, Samm50, Rpl39, Napa, Rps8, Pgap6, Maf1, Psma6,
Sdcbp, Chordc1, Cd36, Selenof, LOC100125365, Lum, Sar1b, Ywhag, Srgn, Hprt1, Cox7b, Scn7a, Plpbp, Mmp14, Fundc1, Tm9sf2, Hfe, Eef1b2, Mfge8, Nme2, Ndufv2, Tmem38a, Cyb5a, Mgst1, Pnpla2,
Slc25a4, Wbp2, Optn, Atp1b3, Fbln5, C17h6orf62-ps1, Wls, Grpel1, Selenoh, Ube2b, Hspb8, Comp, Cryab, Cops2, Pdcd6, Dars1, Tmed2, Eml2, Pacsin2, Rpsa, Ccl6, Ybx1, Adam10, Sirt5, Pdk1,
Cd63, Acot13, Snw1, Bckdk, Fbxo11, Atp5mc3, Ybx3, Armc10, Mrps24, Herpud1, Decr1, Cox8b, Apoo, Pfdn5

Down-regulated or lower (261):
Mrpl43, Ehd2, Tob2, Pkp2, C19h1orf198, Tomm22, Pdlim3, Wdr83os, Ttc7b, Phb2, Psmb7, Zfp219, Slc7a6, Ucp2, Cycs, Mybpc3, Rtn1, Col6a3, Pcmtd2, Marchf6, Cops4, Timp4, Atp5po, Ddx6, Cav1,
Cfl1, Efr3a, Tmem65, Shank3, Rhoa, Pcsk7, Banf1, Mxd4, Dyrk2, Rack1, Mrps5, Pabir1, Tsc22d4, Miga2, LOC679725, Popdc2, Tnks2, Rps3a, Tubb4b, Alas2, Adora3, Pdk4, Xirp1, Rcan2, Sert1,
Fbxw11, Tspan12, Dennd5a, Sdhb, Bola3, Prdx1, Ahdc1, Copz2, Postn, Hadhb, Plat, Rpp14, Timm8a1, Enc1, Atp5mf, Stard7, Mef2a, Sptbn1, Khdc4, Trim28, RGD1561181, Rps19, Ppp1r3c, Wbp1l, Baat,
Tfrc, Tgm2, Mdh1, Arid2, Mrpl18, Polr2c, Ndel1, Nfib, Il16, Tcf4, Hacd1, Rpl32, Bri3, Sgcb, Palm2akap2, Rps10, Igfbp3, Klc2, Tppp3, Lamb1, Htra3, Tuba1b, Vps51, Son, RGD1563521,
Inha, Casq2, Adamts9, Rtl8a, Pcolce, Nlgn2, Dram2, Mrpl15, Tmem256, Id1, Cdkn1a, Cept1, Snx3, Slc25a3, Tmed9, Acp6, Bpgm, Med1, Rnf7, Hrg, Ywhah, Ptgr2, Abi1, Timm13, Cdc42,
Vegfa, Chst10, Ldha, Rarres2, Oxa1l, Rac1, Uqcc1, Glod5, Cox5a, Fez2, Hmgn1, Ifngr1, Ankrd13c, Igfbp5, Araf, Ppp1r14c, Coq3, Rbmx, Ndufa5, Mag, Rpl29, Tagln2, Golga7, Slain2, Cs,
Alas1, Podxl, Fhl2, Nf1, Dsp, Esam, Acta2, Hhatl, Pcca, Uqcrc2, Commd9, F8, Cavin3, Acta1, Hmga2, Lmcd1, Apln, Calm2, Ndufa3, Myadm, Sh3bgr, Rps15, Idh3g, Atp5mc2, Smad5,
Plcg1, C1qbp, Ppp4r1, Inhbe, Tmed7, Adam15, Depp1, Zfp36l1, Park7, Ndufb8, Cpeb4, Cep85, Pecr, Col4a1, Tnfrsf12a, Tars2, Nnt, Agrn, Prkar2a, Ndufb11, Efnb3, Mrps18b, Pgam1, Obscn, Arhgap21,
Myh9, Tmcc2, Rbpms, Slc38a2, Ghdc, Ndufb10, Uqcc2, Ptcd3, Msl2, Coa5, Tle5, Hspa8, Ola1, Pnrc1, Adprhl1, Pnp, Clns1a, Col5a1, Mast4, Strn4, Coq7, Plbd1, Isyna1, Ergic1, Shmt2,
Inpp5a, Micos10, Alox15, Actn2, Itgb1bp2, Fhl1, Retsat, Kgd4, Kmt2b, Col5a3, Casq1, Vps29, Phospho1, Src, HIAT1, Mrpl16, Tacr1, Tns1, Rrad, LOC685548, Mfn1, Atp5mc1, Fermt2, Immt, Dot1l,
Atp5f1d, Itm2c, Kcnt1, Nrep, Slc35f5, Itpa, Fmc1, Mrfap1, Plekhf1, Prph, Bmal1

Gene set: Metoclopramide-185 mg/kg in CMC-Rat-Heart-1d
